# NDUFB5

Organism: Homo sapiens
Source: Harmonizome dataset LINCS L1000 CMAP CRISPR Knockout Consensus Signatures
Set type: gene perturbation
Association: gene-gene associations by differential expression of gene A following perturbation of gene B
Measurement: gene expression by L1000 assay

NADH dehydrogenase (ubiquinone) 1 beta subcomplex, 5, 16kDa. The protein encoded by this gene is a subunit of the multisubunit NADH:ubiquinone oxidoreductase (complex I). Mammalian complex I is composed of 45 different subunits. It locates at the mitochondrial inner membrane. This protein has NADH dehydrogenase activity and oxidoreductase activity. It transfers electrons from NADH to the respiratory chain. The immediate electron acceptor for the enzyme is believed to be ubiquinone. Three transcript variants encoding different isoforms have been found for this gene. [provided by RefSeq, Jan 2011] (NCBI Entrez Gene Database, 4711)

Increased expression (250):
RPS4Y1, KDM5D, EIF1AY, CADM1, NID1, RTN2, IFI44L, LGALS3BP, FABP4, MCOLN1, BAG3, CPM, BST2, TNFAIP2, ATF3, OPN3, AKR1B10, CD36, AKR1C2, GAS1, FNBP1, SERPINF1, TIMP3, NR2F2, DCN,
GNA11, FLNA, CAV1, TNFSF10, MGLL, CPVL, RBMS1, SLC19A2, MTUS1, MMP10, FBLN1, CD55, PTGER4, DAPK1, CMAHP, CHRDL1, DEFB1, TSPAN7, IFI27, PLS3, KYNU, MX1, SLC6A14, ATP2A2, LAMA2,
SEMA3C, MFAP4, ASPN, TBC1D8, DDX3Y, C1S, SOWAHC, GSTA4, PDGFRL, CITED2, FILIP1L, LUM, SERPING1, LYST, IFI44, C1R, HLA-DQA1, TGFBR3, KLF4, OAS3, DMXL2, AKR1C1, SFRP1, MAN2A1, EPB41L3,
MS4A4A, CD93, DYNLL1, DNAJB6, PRKCB, MX2, WASL, PPL, DUSP5, CCL20, WARS1, MLLT11, PER3, FBN1, AMOTL2, NXN, CLEC3B, CILP, MFAP5, RPS6KA5, SLC7A8, ASAP1, CELF2, CASP10, IL32,
BEX3, MAFB, KLHL41, RUNX3, FRY, GLS, DIXDC1, TYMP, ZKSCAN1, DDR2, GPC3, AKR1C3, ZNF512B, NRN1, DPT, CCL8, ZNF106, GPX3, CXCL13, CTSH, LAMP3, GSTM3, COL6A1, SELENOP, DNAJA3,
ACTA1, HLA-B, PSMB8, PGGHG, SLIT2, PIEZO2, SQLE, PLD3, LPIN1, YBX3, EML1, TNNC2, GASK1B, GDE1, KLHL3, ITPR3, SERPINB8, CKM, COL5A1, MYH10, CCP110, CD163, LAMB3, TLE4, CNTN1,
PCSK5, COL4A5, ACTN1, HSPH1, RXRA, GABARAPL1, PDPK1, OAS1, ELP1, TNNT1, LIMA1, TSC22D2, IDH3A, HNMT, COL4A2, KLF7, ADIPOQ, TNNC1, AOC3, MGP, TUBB2A, XAF1, IGF2R, BRD4, CSDE1,
DGAT1, SETBP1, ADH1B, SKIC8, ANK2, GARS1, SORBS1, PACSIN2, COL4A6, COL14A1, DST, MEOX1, ABCA5, SASH1, PURA, VWF, F13A1, ADARB1, DEPP1, SPTSSA, ARID5B, RASA4, TTN, AP2A2, NCOR2,
IRS2, ZBTB35, RNF167, SRSF1, SPEN, AHCYL2, FGL2, ZFAND5, IL13RA2, ACSL3, SNAI2, ZZEF1, FBLN2, FHL1, G0S2, FSTL1, SVIL, SEPTIN10, MYBPC1, TBX3, OSBPL1A, IL6R, SLC16A1, HLA-F, GAS2,
JAM3, CLPX, LAMA3, COL15A1, PLXNC1, SLC6A15, TGM2, JCHAIN, KLF6, POLR2D, FKBP1B, NAMPT, ABCA8, HERC5, NELL2, RORA, DEXI, NNT, OLFML2B, HMGCS1, OAS2, TACC1, USP32P2, USP13, PDE4DIP

Decreased expression (250):
XIC, PCNA, MAP7, BBOX1, ZNF395, SPINT2, SCGB1D2, CA2, SCGB2A1, HOPX, SLC39A8, MPO, HMGCS2, KCNJ16, PRG2, CD9, SLC17A3, CHI3L1, HBD, SCRG1, SCGB2A2, CA12, PDCD4, CLC, ADIRF,
ALAS2, APMAP, DOK5, NPR3, LINC00623, TFF1, TPD52L1, ELANE, ALCAM, NNMT, LASP1, AQP3, CIAO3, TBXA2R, HMGB2, CD200, CSTA, SCD5, FTH1, CST7, SRGN, EHF, CLDN7, SLC1A1, KRT15,
SATB2, PF4, MMP9, TFF3, MS4A3, NCAN, PDZK1, CLEC5A, SNRPG, MUC2, OPHN1, GINS1, RUBCNL, AREG, PTN, HSBP1, GFAP, KRT19, DYRK4, SMAGP, ID3, HAPLN1, SEMA5A, PDE8B, ARPC4,
CCNC, NT5E, AHSP, RNASE2, TFPI2, DEFA4, TSC22D1, APIP, SERPINE2, S100P, RCAN1, IL17RB, NEBL, F2RL1, PRTN3, VSNL1, SEL1L3, IGLL1, VEGFA, GALNT3, TEX10, QRSL1, LSM3, IGFBP2, HMBS,
CD79B, VOPP1, BLNK, ICA1, PMP2, CKS2, GAP43, RAB25, KRT13, ARMCX6, MFAP3L, PPBP, ABHD10, BMP7, PLK1, SLC4A4, BHLHE41, COMMD9, SPA17, HNRNPL, LCN2, LGALS4, ABCC4, ZNF721, BHMT,
LRP2, POLE2, HOMER2, TOX, RGS10, MAOB, MS4A1, PTPRCAP, GRIA2, ALDH5A1, KLK7, CRABP2, SMC1A, RAB21, EVI2A, TYMS, ESR1, PPIH, HAMP, RAMP1, STAG3, MARCKSL1, LEFTY1, WDR41, TCL1A,
DYNLT1, AZU1, SELENBP1, TCTN2, NQO1, FOXG1, EPX, OLFM4, VTCN1, AP3S1, CPOX, EMX2, PFDN5, ATP5ME, IDH3B, NOP56, KLHDC8A, CRYBG1, SLC35A3, GRHPR, ENOPH1, NOX1, CAMP, MKKS, PITX1,
PTPRE, UBE2E1, TRAF3IP2, MAPT, FCGBP, CD40, CEMIP, CTBP2, ORC1, DDIT4, NAT1, BPI, NEK2, EPB42, TSEN2, FAM107A, OLIG2, GBA3, SLC25A38, MYB, SERPINA6, ISOC1, DYNLRB1, IRAG2, SLC25A37,
UGT2B28, RNF128, ARNT2, THRA, PLCB1, GINS2, ARHGAP22, LIPC, VAV3, SLC27A5, TGIF1, METRN, CIRBP, MATN2, CCDC81, PRSS21, ISYNA1, SULF1, SERINC5, EVA1B, SLC35A5, CEACAM8, CASP6, GYPC, SLC4A1,
PIGK, MAMLD1, F12, TG, FXYD5, BGN, CD52, DCTPP1, KRT20, MRPS10, RGCC, MRPS16, B3GAT1, PTTG1, MACIR, MT3, ACOX2, GNLY, DSCC1, ACAN, PLA2G12A, SERPINA1, UGT2B17, DDAH1, RPS26

Link: https://ncbi.nlm.nih.gov/gene/4711
